# Levobupivacaine (hydrochloride)_C-33 A

Organism: Homo sapiens
Source: Harmonizome dataset Tahoe Therapeutics Tahoe 100M Perturbation Atlas
Set type: drug perturbation
Association: gene-drug perturbation associations by differential expression of gene following drug perturbation
Measurement: gene expression by RNA-seq

Levobupivacaine (hydrochloride) perturbation in C-33 A cell line (Tahoe Therapeutics)

Increased expression (100):
- RAD51B (RAD51 paralog B)
- SLIT2 (slit guidance ligand 2)
- EEF2 (eukaryotic translation elongation factor 2)
- HNRNPA2B1 (heterogeneous nuclear ribonucleoprotein A2/B1)
- HNRNPA1 (heterogeneous nuclear ribonucleoprotein A1)
- CTNNA3 (catenin alpha 3)
- HSPA8 (heat shock protein family A (Hsp70) member 8)
- HSP90AB1 (heat shock protein 90 alpha family class B member 1)
- PRKDC (protein kinase, DNA-activated, catalytic subunit)
- SYNCRIP (synaptotagmin binding cytoplasmic RNA interacting protein)
- RPL3 (ribosomal protein L3)
- HNRNPH1 (heterogeneous nuclear ribonucleoprotein H1)
- YWHAE (tyrosine 3-monooxygenase/tryptophan 5-monooxygenase activation protein epsilon)
- CARMIL1 (capping protein regulator and myosin 1 linker 1)
- GNPDA1 (glucosamine-6-phosphate deaminase 1)
- DENND1A (DENN domain containing 1A)
- CNN2 (calponin 2)
- HSPA9 (heat shock protein family A (Hsp70) member 9)
- HNRNPD (heterogeneous nuclear ribonucleoprotein D)
- FLNA (filamin A)
- HUWE1 (HECT, UBA and WWE domain containing E3 ubiquitin protein ligase 1)
- HSPD1 (heat shock protein family D (Hsp60) member 1)
- DDX3X (DEAD-box helicase 3 X-linked)
- CADM2 (cell adhesion molecule 2)
- RACK1 (receptor for activated C kinase 1)
- OSBPL10 (oxysterol binding protein like 10)
- TUBB (tubulin beta class I)
- CTBP2 (C-terminal binding protein 2)
- GAB2 (GRB2 associated binding protein 2)
- EIF4B (eukaryotic translation initiation factor 4B)
- ALDH7A1 (aldehyde dehydrogenase 7 family member A1)
- PYGL (glycogen phosphorylase L)
- SLF1 (SMC5/6 complex localization factor 1)
- GBE1 (1,4-alpha-glucan branching enzyme 1)
- DNAJC5 (DnaJ heat shock protein family (Hsp40) member C5)
- DDX5 (DEAD-box helicase 5)
- IMMP2L (inner mitochondrial membrane peptidase subunit 2)
- FNDC3B (fibronectin type III domain containing 3B)
- KIF1A (kinesin family member 1A)
- NPAS3 (neuronal PAS domain protein 3)
- DNAH14 (dynein axonemal heavy chain 14)
- USP9X (ubiquitin specific peptidase 9 X-linked)
- HSPA5 (heat shock protein family A (Hsp70) member 5)
- EEF1A1 (eukaryotic translation elongation factor 1 alpha 1)
- DHX9 (DExH-box helicase 9)
- GJA1 (gap junction protein alpha 1)
- CAPZB (capping actin protein of muscle Z-line subunit beta)
- NAA15 (N-alpha-acetyltransferase 15, NatA auxiliary subunit)
- EMP1 (epithelial membrane protein 1)
- LRBA (LPS responsive beige-like anchor protein)
- AGAP1 (ArfGAP with GTPase domain, ankyrin repeat and PH domain 1)
- CACNB4 (calcium voltage-gated channel auxiliary subunit beta 4)
- ARHGAP32 (Rho GTPase activating protein 32)
- QRICH1 (glutamine rich 1)
- ELOVL5 (ELOVL fatty acid elongase 5)
- MYH9 (myosin heavy chain 9)
- ATP9A (ATPase phospholipid transporting 9A)
- PRKAR1A (protein kinase cAMP-dependent type I regulatory subunit alpha)
- DIS3L2 (DIS3 like 3'-5' exoribonuclease 2)
- OGT (O-linked N-acetylglucosamine (GlcNAc) transferase)
- UBAP2L (ubiquitin associated protein 2 like)
- TXNRD1 (thioredoxin reductase 1)
- PLCG1 (phospholipase C gamma 1)
- CD55 (CD55 molecule (Cromer blood group))
- TCOF1 (treacle ribosome biogenesis factor 1)
- GCN1 (GCN1 activator of EIF2AK4)
- EWSR1 (EWS RNA binding protein 1)
- ATP11A (ATPase phospholipid transporting 11A)
- SPIDR (scaffold protein involved in DNA repair)
- ANXA2 (annexin A2)
- ENC1 (ectodermal-neural cortex 1)
- CORO1C (coronin 1C)
- LIMS1 (LIM zinc finger domain containing 1)
- BDP1 (BDP1 general transcription factor IIIB subunit)
- HNRNPF (heterogeneous nuclear ribonucleoprotein F)
- RPS4X (ribosomal protein S4 X-linked)
- HNRNPA3 (heterogeneous nuclear ribonucleoprotein A3)
- AKT3 (AKT serine/threonine kinase 3)
- HNRNPC (heterogeneous nuclear ribonucleoprotein C)
- COL11A1 (collagen type XI alpha 1 chain)
- TMEM117 (transmembrane protein 117)
- XRCC5 (X-ray repair cross complementing 5)
- ITCH (itchy E3 ubiquitin protein ligase)
- SEMA3C (semaphorin 3C)
- HILPDA (hypoxia inducible lipid droplet associated)
- BLTP2 (bridge-like lipid transfer protein family member 2)
- TCF12 (transcription factor 12)
- CASK (calcium/calmodulin dependent serine protein kinase)
- MDN1 (midasin AAA ATPase 1)
- PALM2AKAP2 (PALM2 and AKAP2 fusion)
- EXOC4 (exocyst complex component 4)
- GMDS (GDP-mannose 4,6-dehydratase)
- RNF4 (ring finger protein 4)
- USP3 (ubiquitin specific peptidase 3)
- DCTN1 (dynactin subunit 1)
- RNASE12 (ribonuclease A family member 12 (inactive))
- DHFR (dihydrofolate reductase)
- HNRNPM (heterogeneous nuclear ribonucleoprotein M)
- YES1 (YES proto-oncogene 1, Src family tyrosine kinase)
- RAB11FIP3 (RAB11 family interacting protein 3)

Decreased expression (100):
GAPDH, SEMA3D, RPS6, WSB1, KTN1, RPL11, RPS8, NFIA, PTMA, SETD5, RPS3, HSP90B1, RPS2, NR2F1, TOX, COL5A2, ZNF608, BNIP3, ANKRD12, ARID2, RPS12, STAT1, NEBL, CTNNA2, RPL17-C18orf32,
RPS24, TOP2A, MED13, NKTR, DSCAM, RPLP1, HSP90AA1, SEPTIN7, ZNF292, ACTG1, JMJD1C, LUC7L3, NAP1L1, KMT2C, RPL31, KIAA1958, RPL26, TAOK1, SMARCC1, CCDC88A, RPL37A, USP34, PHLPP1, PNISR, ARL6IP1,
ATRX, TTC3, BMPR2, WDR45B, RPL18, SNX14, PHF3, RPL7A, RPS5, RPLP2, FAM162A, NBEAL1, RPL13A, RPL9, RPS21, NCOR1, RPS27A, RPL28, TNRC6B, KMT2E, P4HA1, HELZ, IFI6, PCNX4, PDIA3,
BPTF, OGA, TUT4, RPL34, PPFIA1, MLLT10, PPIG, SEC63, RPL38, SCAF11, NFAT5, RPL7, EPC1, ELF2, MBD5, ERO1A, RBM25, ROCK1, ASCC3, CDC27, MYO9A, KIF13A, MAP1LC3B, RPL21, PRPF40A
